# CPC013 VCAP 6H-s1175-10.0

Organism: Homo sapiens
Source: Enrichr library LINCS L1000 Chem Pert
Set type: genes differentially expressed after treatment with a drug or compound
Resource: https://clue.io/

Up-regulated or higher (56):
- PDIA6 (protein disulfide isomerase family A member 6)
- IGHM (immunoglobulin heavy constant mu)
- SNCA (synuclein alpha)
- EDA2R (ectodysplasin A2 receptor)
- ZNF586 (zinc finger protein 586)
- FOXC2 (forkhead box C2)
- COX7B (cytochrome c oxidase subunit 7B)
- MVB12B (multivesicular body subunit 12B)
- ATAD2 (ATPase family AAA domain containing 2)
- SPINK2 (serine peptidase inhibitor Kazal type 2)
- RRP8 (ribosomal RNA processing 8)
- ASRGL1 (asparaginase and isoaspartyl peptidase 1)
- RPL18 (ribosomal protein L18)
- C2CD5 (C2 calcium dependent domain containing 5)
- DVL1 (dishevelled segment polarity protein 1)
- EML3 (EMAP like 3)
- BSPRY (B-box and SPRY domain containing)
- RPL39L (ribosomal protein L39 like)
- NQO2 (N-ribosyldihydronicotinamide:quinone dehydrogenase 2)
- CPNE6 (copine 6)
- CENPC (centromere protein C)
- HSP90B1 (heat shock protein 90 beta family member 1)
- RBM15B (RNA binding motif protein 15B)
- CMAS (cytidine monophosphate N-acetylneuraminic acid synthetase)
- PTPRC (protein tyrosine phosphatase receptor type C)
- NREP (neuronal regeneration related protein)
- PPP1R14B (protein phosphatase 1 regulatory inhibitor subunit 14B)
- ATG4B (autophagy related 4B cysteine peptidase)
- UBE3B (ubiquitin protein ligase E3B)
- MELK (maternal embryonic leucine zipper kinase)
- POLG2 (DNA polymerase gamma 2, accessory subunit)
- CEACAM7 (CEA cell adhesion molecule 7)
- PRX (periaxin)
- CRISP3 (cysteine rich secretory protein 3)
- NPM1 (nucleophosmin 1)
- DDR2 (discoidin domain receptor tyrosine kinase 2)
- NR3C1 (nuclear receptor subfamily 3 group C member 1)
- CNKSR1 (connector enhancer of kinase suppressor of Ras 1)
- KIFC3 (kinesin family member C3)
- RITA1 (RBPJ interacting and tubulin associated 1)
- GRID2 (glutamate ionotropic receptor delta type subunit 2)
- DPY19L2P2 (DPY19L2 pseudogene 2)
- STIMATE (STIM activating enhancer)
- MMP1 (matrix metallopeptidase 1)
- TMEM97 (transmembrane protein 97)
- IGFBP2 (insulin like growth factor binding protein 2)
- CRK (CRK proto-oncogene, adaptor protein)
- AKT1 (AKT serine/threonine kinase 1)
- JPT2 (Jupiter microtubule associated homolog 2)
- MTCL1 (microtubule crosslinking factor 1)
- HSPH1 (heat shock protein family H (Hsp110) member 1)
- COL11A2 (collagen type XI alpha 2 chain)
- DICER1 (dicer 1, ribonuclease III)
- HFE (homeostatic iron regulator)
- CNGB3 (cyclic nucleotide gated channel subunit beta 3)
- PHGDH (phosphoglycerate dehydrogenase)

Down-regulated or lower (13):
CTSE CNOT4 ATP2A3 GPR137 ANXA11 EED ADA BUB1 CENPS ABL1 ASXL2 LOC440434 RAB3GAP2
